# ADSL

Organism: Homo sapiens
Source: Harmonizome dataset CM4AI KOLF21J CRISPRi Gene Perturbation Atlas
Set type: gene perturbation
Association: gene-gene perturbation associations by differential expression of gene A following perturbation of gene B
Measurement: gene expression by RNA-seq

adenylosuccinate lyase. Adenylsuccinate lyase is involved in both de novo synthesis of purines and formation of adenosine monophosphate from inosine monophosphate. It catalyzes two reactions in AMP biosynthesis: the removal of a fumarate from succinylaminoimidazole carboxamide (SAICA) ribotide to give aminoimidazole carboxamide ribotide (AICA) and removal of fumarate from adenylosuccinate to give AMP. Adenylosuccinase deficiency results in succinylpurinemic autism, psychomotor retardation, and , in some cases, growth retardation associated with muscle wasting and epilepsy. Two transcript variants encoding different isoforms have been found for this gene. [provided by RefSeq, Jul 2008] (NCBI Entrez Gene Database, 158)

Increased expression (209):
TSPAN19 OR2T8 ISM2 ALPG F2RL3 DRD5 ZNF398 IL17B SPRR2F PF4V1 ARMCX5-GPRASP2 ERICH6B SIM2 P2RX1 CSNK2A2IP NICN1 CH25H IL31RA EXTL1 BTNL9 NHSL2 RGS19 ANKRD22 DUXB SIGLECL1
RFTN2 SLC26A1 NR1H4 SRMS PTPRH NKX2-4 CLDN2 ANGPT2 GJA3 PCDHA2 CABP4 SSTR3 TNFSF18 SHCBP1L KCNMB1 CA6 TRIM77 TRPV5 KCNE2 S100A1 RFX6 BATF DMRTC1B NANOS2 DDX42
PON1 MILR1 SIRPB2 OR10A2 CYP4A11 OSR2 GSTM5 UCP1 PLEKHM2 MAGEB1 SPEGNB PMIS2 HTD2 PIP4P2 OTOS OR10H1 GPX6 TYROBP MGAT4D PLPP4 CATSPERZ SCPPPQ1 PRR20G FAM237A WASL-DT
LOC124903372 CD8B2 SMIM31 SEPTIN12 MAJIN BHLHA9 CYLC2 CDSN CDK5R2 RANBP6 MAPDA SCRT2 EEF2K AMHR2 FCER2 LRRC3C TARM1 PBRM1 RTL1 SPATA22 CFC1 KL CSF2 UGT2A1 ROPN1
OR2D2 IRF5 OXGR1 IFNL4 EVPLL IFITM5 MS4A1 EPGN SAMD7 PTPN20 C8G RWDD2A COX6A2 POU2AF1 TNP1 DNAH12 AQP9 AQP6 QNG1 CTAGE9 KLF2 CCDC179 WFDC5 ADAM2 CRYBA4
TH SERPINB8 KCNA2 IL25 CASQ1 PYY SKA3 OPALIN C22orf31 SGSM3 PPFIA4 SLA C1orf105 PIP LRRC1 DMRT3 CRHBP LY9 PSG3 DCT KCTD15 NKX6-3 PDK4 SOWAHA CCNO
HHIPL2 CD180 FGF10 FLG2 IRX5 PRSS21 METTL21C IFNE NR2F1 MLKL APOA5 RAB28 GPD1 LPO SLITRK1 OIT3 MYF5 LRRC47 CDK19 APOF SCGB1A1 IL12A MAP4K2 PRSS58 SLC39A12
CLEC14A OR13A1 NTSR2 ETV2 INTS8 FZR1 RNMT THBS3 NAIP RAPGEF6 MANF TLDC2 RAB3IP TGOLN2 IRS4 DDHD2 CCDC200 PTPN23 PTPN9 UBE2D2 C6orf62 SHPK SLC35G1 LPXN DYNLT3
DPCD VAMP1 TMEM200A COMMD2 ZNF850 MARCHF7 THG1L YME1L1 CFAP96

Decreased expression (108):
ADSL EBAG9 H4C11 MXRA5 ZFTRAF1 SAT2 PINX1 LOC728743 CCT6A CAPN12 C6orf52 AURKC PAX5 SLC25A21 FMNL2 HPCAL4 AZGP1 MICALL2 SS18L1 LTBP2 OPN3 LSG1 TUBA1A NUDCD1 ADGRL2
ATP5F1D CHMP1B H2BC12 MATCAP2 ZFTA PRSS35 RPRML ANKRD13A RPS4X CCDC66 ATP1A1 ADGRE2 OSBP2 YDJC THRSP GABRA6 GPR62 ANKEF1 SGPP2 PCDHGA9 FRG2C OSTN CCR6 RNF113B COX7A1
OR2A25 NTRK2 CD6 LHFPL7 VPREB3 CNR2 HTR4 SLC51B ASAH2 ZCCHC12 OSGEPL1 BPIFB1 SULT2A1 ARFRP1 PADI1 EVI2A ABCA4 TTC29 SP5 ILDR2 SUMO2 STYX AGA ACAN PSMB2
UNC5A SHBG OSTF1 CREB1 ZNF251 TSR1 HMSD ZNF408 TTC19 TRMT44 SELENON PAPLN AKT3 LRRC17 EXD3 CCDC163 MYBBP1A CNKSR3 EIPR1 POLR2E MYO9A PPID DUSP26 KDM4C RUBCNL
SLC25A39 LHX6 POLM IFI6 ZNF687 DRG1 TAF3 IRAK1
